CPC006 SW948 6H-piplartine-10.0
Homo sapiens, Enrichr library LINCS L1000 Chem Pert

Set type: genes differentially expressed after treatment with a drug or compound
Resource: https://clue.io/

Up-regulated or higher (119):
- ABCC6 (ATP binding cassette subfamily C member 6)
- ALDH1A3 (aldehyde dehydrogenase 1 family member A3)
- APOE (apolipoprotein E)
- ARFIP1 (ARF interacting protein 1)
- ARHGAP33 (Rho GTPase activating protein 33)
- ASAP2 (ArfGAP with SH3 domain, ankyrin repeat and PH domain 2)
- ATP6V0A1 (ATPase H+ transporting V0 subunit a1)
- AURKA (aurora kinase A)
- BAG3 (BAG cochaperone 3)
- BCL7C (BAF chromatin remodeling complex subunit BCL7C)
- CACNA1G (calcium voltage-gated channel subunit alpha1 G)
- CALU (calumenin)
- CCND2 (cyclin D2)
- CD44 (CD44 molecule (IN blood group))
- CEP104 (centrosomal protein 104)
- COCH (cochlin)
- COL4A3 (collagen type IV alpha 3 chain)
- CYP1A2 (cytochrome P450 family 1 subfamily A member 2)
- DICER1 (dicer 1, ribonuclease III)
- DMWD (DM1 locus, WD repeat containing)
- DPYSL4 (dihydropyrimidinase like 4)
- EI24 (EI24 autophagy associated transmembrane protein)
- EPS15 (epidermal growth factor receptor pathway substrate 15)
- ERG (ETS transcription factor ERG)
- GNAT1 (G protein subunit alpha transducin 1)
- GRK6 (G protein-coupled receptor kinase 6)
- GRM4 (glutamate metabotropic receptor 4)
- HBB (hemoglobin subunit beta)
- HSP90B1 (heat shock protein 90 beta family member 1)
- HSPA1L (heat shock protein family A (Hsp70) member 1 like)
- HTR5A (5-hydroxytryptamine receptor 5A)
- HUNK (hormonally up-regulated Neu-associated kinase)
- HUS1 (HUS1 checkpoint clamp component)
- IBTK (inhibitor of Bruton tyrosine kinase)
- IER3IP1 (immediate early response 3 interacting protein 1)
- IFI44L (interferon induced protein 44 like)
- IFNA14 (interferon alpha 14)
- IFT81 (intraflagellar transport 81)
- IL12A (interleukin 12A)
- IL22RA1 (interleukin 22 receptor subunit alpha 1)
- IL27RA (interleukin 27 receptor subunit alpha)
- INSL6 (insulin like 6)
- INVS (inversin)
- ITIH3 (inter-alpha-trypsin inhibitor heavy chain 3)
- ITIH4 (inter-alpha-trypsin inhibitor heavy chain 4)
- ITPK1 (inositol-tetrakisphosphate 1-kinase)
- JAK3 (Janus kinase 3)
- KCNMA1 (potassium calcium-activated channel subfamily M alpha 1)
- KDELR2 (KDEL endoplasmic reticulum protein retention receptor 2)
- KDM4A (lysine demethylase 4A)
- KDM4C (lysine demethylase 4C)
- KIAA0319 (KIAA0319)
- KIF15 (kinesin family member 15)
- LAMP2 (lysosome associated membrane protein 2)
- LETM1 (leucine zipper and EF-hand containing transmembrane protein 1)
- LOX (lysyl oxidase)
- LSM14A (LSM14A mRNA processing body assembly factor)
- MAP2K2 (mitogen-activated protein kinase kinase 2)
- MEIS3P1 (Meis homeobox 3 pseudogene 1)
- MELK (maternal embryonic leucine zipper kinase)
- MPP3 (MAGUK p55 scaffold protein 3)
- MT1G (metallothionein 1G)
- MTMR7 (myotubularin related protein 7)
- NBR1 (NBR1 autophagy cargo receptor)
- NCR3 (natural cytotoxicity triggering receptor 3)
- NEU2 (neuraminidase 2)
- NOS2 (nitric oxide synthase 2)
- NOX4 (NADPH oxidase 4)
- NPAS2 (neuronal PAS domain protein 2)
- NPR2 (natriuretic peptide receptor 2)
- NPTN (neuroplastin)
- NR0B1 (nuclear receptor subfamily 0 group B member 1)
- NR0B2 (nuclear receptor subfamily 0 group B member 2)
- NRP2 (neuropilin 2)
- ODR4 (odr-4 GPCR localization factor homolog)
- OPRPN (opiorphin prepropeptide)
- ORC1 (origin recognition complex subunit 1)
- P4HA2 (prolyl 4-hydroxylase subunit alpha 2)
- PATJ (PATJ crumbs cell polarity complex component)
- PAX8 (paired box 8)
- PCDH1 (protocadherin 1)
- PDE4DIP (phosphodiesterase 4D interacting protein)
- PDLIM4 (PDZ and LIM domain 4)
- PHC1 (polyhomeotic homolog 1)
- PHGDH (phosphoglycerate dehydrogenase)
- PLSCR2 (phospholipid scramblase 2)
- POU3F2 (POU class 3 homeobox 2)
- PPFIBP2 (PPFIB scaffold protein 2)
- PPIA (peptidylprolyl isomerase A)
- PPM1G (protein phosphatase, Mg2+/Mn2+ dependent 1G)
- PRDM5 (PR/SET domain 5)
- PRKCI (protein kinase C iota)
- PRPF18 (pre-mRNA processing factor 18)
- PRPF4 (pre-mRNA splicing tri-snRNP complex factor PRPF4)
- PSG3 (pregnancy specific beta-1-glycoprotein 3)
- PTK2B (protein tyrosine kinase 2 beta)
- PTPN21 (protein tyrosine phosphatase non-receptor type 21)
- RGS9 (regulator of G protein signaling 9)
- RNF34 (ring finger protein 34)
- RTN3 (reticulon 3)
- SF1 (splicing factor 1)
- SLC29A1 (solute carrier family 29 member 1 (Augustine blood group))
- SPDL1 (spindle apparatus coiled-coil protein 1)
- SYNRG (synergin gamma)
- TADA3 (transcriptional adaptor 3)
- TAOK2 (TAO kinase 2)
- TFPI (tissue factor pathway inhibitor)
- TGM2 (transglutaminase 2)
- TIMP3 (TIMP metallopeptidase inhibitor 3)
- TM9SF1 (transmembrane 9 superfamily member 1)
- UBQLN2 (ubiquilin 2)
- ULK2 (unc-51 like autophagy activating kinase 2)
- UTP14A (UTP14A small subunit processome component)
- VEGFA (vascular endothelial growth factor A)
- WASHC4 (WASH complex subunit 4)
- WFDC8 (WAP four-disulfide core domain 8)
- ZNF407 (zinc finger protein 407)
- ZNF586 (zinc finger protein 586)
- ZRSR2 (zinc finger CCCH-type, RNA binding motif and serine/arginine rich 2)

Down-regulated or lower (115):
- ABHD2 (abhydrolase domain containing 2, acylglycerol lipase)
- ACTC1 (actin alpha cardiac muscle 1)
- ADM (adrenomedullin)
- AGPAT1 (1-acylglycerol-3-phosphate O-acyltransferase 1)
- AKR1C1 (aldo-keto reductase family 1 member C1)
- AKT1 (AKT serine/threonine kinase 1)
- AMACR (alpha-methylacyl-CoA racemase)
- ANXA11 (annexin A11)
- AP3S2 (adaptor related protein complex 3 subunit sigma 2)
- AP4E1 (adaptor related protein complex 4 subunit epsilon 1)
- AQP1 (aquaporin 1 (Colton blood group))
- ARID5B (AT-rich interaction domain 5B)
- ARPC2 (actin related protein 2/3 complex subunit 2)
- ARPP19 (cAMP regulated phosphoprotein 19)
- ASAP3 (ArfGAP with SH3 domain, ankyrin repeat and PH domain 3)
- ATG3 (autophagy related 3)
- ATP2B1 (ATPase plasma membrane Ca2+ transporting 1)
- ATP6V0A2 (ATPase H+ transporting V0 subunit a2)
- ATP6V1D (ATPase H+ transporting V1 subunit D)
- ATXN10 (ataxin 10)
- ATXN7L1 (ataxin 7 like 1)
- B3GALT4 (beta-1,3-galactosyltransferase 4)
- B4GALT1 (beta-1,4-galactosyltransferase 1)
- BAIAP3 (BAI1 associated protein 3)
- BICD2 (BICD cargo adaptor 2)
- BLOC1S1 (biogenesis of lysosomal organelles complex 1 subunit 1)
- BMP1 (bone morphogenetic protein 1)
- BMP2K (BMP2 inducible kinase)
- BNC2 (basonuclin zinc finger protein 2)
- BNIP3L (BCL2 interacting protein 3 like)
- BTBD3 (BTB domain containing 3)
- C10orf95 (chromosome 10 open reading frame 95)
- CACNB1 (calcium voltage-gated channel auxiliary subunit beta 1)
- CALM1 (calmodulin 1)
- CAPRIN2 (caprin family member 2)
- CASKIN2 (CASK interacting protein 2)
- CAV1 (caveolin 1)
- CBX8 (chromobox 8)
- CCDC15 (coiled-coil domain containing 15)
- CCDC33 (coiled-coil domain containing 33)
- CCDC40 (coiled-coil domain 40 molecular ruler complex subunit)
- CCDC81 (coiled-coil domain containing 81)
- CCL18 (C-C motif chemokine ligand 18)
- CCL5 (C-C motif chemokine ligand 5)
- CCN2 (cellular communication network factor 2)
- CD209 (CD209 molecule)
- CD7 (CD7 molecule)
- CDC14B (cell division cycle 14B)
- CDKN2A (cyclin dependent kinase inhibitor 2A)
- CDKN2D (cyclin dependent kinase inhibitor 2D)
- CEP57 (centrosomal protein 57)
- CEP83 (centrosomal protein 83)
- CERS4 (ceramide synthase 4)
- CHCHD7 (coiled-coil-helix-coiled-coil-helix domain containing 7)
- CHI3L1 (chitinase 3 like 1)
- CHIC2 (cysteine rich hydrophobic domain 2)
- CHKA (choline kinase alpha)
- CIB2 (calcium and integrin binding family member 2)
- CLDN7 (claudin 7)
- CLIP1 (CAP-Gly domain containing linker protein 1)
- CNTNAP1 (contactin associated protein 1)
- COPB2 (coat protein complex I subunit beta 2)
- CPNE6 (copine 6)
- CRB1 (crumbs cell polarity complex component 1)
- CRYZL1 (crystallin zeta like 1)
- CTSD (cathepsin D)
- CYFIP2 (cytoplasmic FMR1 interacting protein 2)
- DCP1A (decapping mRNA 1A)
- DCPS (decapping enzyme, scavenger)
- DDX3X (DEAD-box helicase 3 X-linked)
- DHRS2 (dehydrogenase/reductase 2)
- DIAPH1 (diaphanous related formin 1)
- DICER1 (dicer 1, ribonuclease III)
- DOK4 (docking protein 4)
- DPY19L2P2 (DPY19L2 pseudogene 2)
- EHD1 (EH domain containing 1)
- EHMT1 (euchromatic histone lysine methyltransferase 1)
- EIF1AX (eukaryotic translation initiation factor 1A X-linked)
- EMC7 (ER membrane protein complex subunit 7)
- ESRRA (estrogen related receptor alpha)
- FBN1 (fibrillin 1)
- FEZ2 (fasciculation and elongation protein zeta 2)
- FN1 (fibronectin 1)
- GABRA4 (gamma-aminobutyric acid type A receptor subunit alpha4)
- GATA2 (GATA binding protein 2)
- GOLPH3L (golgi phosphoprotein 3 like)
- GTSE1 (G2 and S-phase expressed 1)
- HESX1 (HESX homeobox 1)
- HOOK1 (hook microtubule tethering protein 1)
- IL4R (interleukin 4 receptor)
- IQGAP1 (IQ motif containing GTPase activating protein 1)
- JADE2 (jade family PHD finger 2)
- LIPA (lipase A, lysosomal acid type)
- MAPKAPK2 (MAPK activated protein kinase 2)
- MRPL19 (mitochondrial ribosomal protein L19)
- MYBL2 (MYB proto-oncogene like 2)
- NALF2 (NALCN channel auxiliary factor 2)
- NUS1P3 (NUS1 pseudogene 3)
- OXA1L (OXA1L mitochondrial inner membrane insertase)
- PAK6 (p21 (RAC1) activated kinase 6)
- PHKB (phosphorylase kinase regulatory subunit beta)
- POP4 (POP4 ribonuclease P/MRP subunit)
- RAB21 (RAB21, member RAS oncogene family)
- RAI14 (retinoic acid induced 14)
- RECK (reversion inducing cysteine rich protein with kazal motifs)
- RPL39L (ribosomal protein L39 like)
- SLC25A14 (solute carrier family 25 member 14)
- SLC25A16 (solute carrier family 25 member 16)
- SLC25A5 (solute carrier family 25 member 5)
- SMNDC1 (survival motor neuron domain containing 1)
- SOX11 (SRY-box transcription factor 11)
- SPAG7 (sperm associated antigen 7)
- VAV3 (vav guanine nucleotide exchange factor 3)
- XBP1 (X-box binding protein 1)
- ZNF862 (zinc finger protein 862)
